Organism: Homo sapiens
Source: Harmonizome dataset Tahoe Therapeutics Tahoe 100M Perturbation Atlas
Set type: drug perturbation
Association: gene-drug perturbation associations by differential expression of gene following drug perturbation
Measurement: gene expression by RNA-seq

Increased expression (100):
EGFR, HSP90AB1, ATXN1, MAGI2, IGF1R, INHBA, RPLP0, VIM, PDE4D, LOC112694756, KMT2C, DST, ASPH, SPOCK1, FN1, AFF1, SLIT2, RPL37A, SERPINE1, DSPP, COL5A2, PPP1R12A, ITGB1, PPP1R15A, SIK3,
NCOA3, SPTBN1, NCKAP5, ZBTB20, PDLIM5, HLA-B, BRAF, RPS27A, NPM1, CNKSR3, TBL1XR1, B2M, MKLN1, WAC, RPL31, SMURF2, ABTB2, DDIT4, LIMCH1, TRIM44, LPP, LMO7, GAPDH, RPL19, EIF4A1,
STC1, SAMD4A, RTN4, EEF2, PTK2, RPL26, MYH9, ENO1, RBM33, RACK1, AKAP12, FNDC3B, DSCAM, FRMD4A, UBR5, PNISR, IMMP2L, USP34, ERO1A, MYO1E, PPP6R3, TRPC4AP, CD44, LRP1B, RPS16,
ZC3HAV1, NIPBL, HIVEP2, RPS23, RAD21, AKAP13, PABPC1, CDC73, BTBD7, ZFAND3, PKN2, VMP1, THSD4, YWHAZ, EIF4G2, RERE, VPS13B, NALF1, CDK12, SPAG9, NAP1L1, TPM3, RAD51B, PTPRM, CTNNA1

Decreased expression (99):
- ROBO2 (roundabout guidance receptor 2)
- SEMA3A (semaphorin 3A)
- CMIP (c-Maf inducing protein)
- NKD1 (NKD inhibitor of Wnt signaling pathway 1)
- NAV2 (neuron navigator 2)
- PHLDB2 (pleckstrin homology like domain family B member 2)
- MAML2 (mastermind like transcriptional coactivator 2)
- NDRG1 (N-myc downstream regulated 1)
- MBD5 (methyl-CpG binding domain protein 5)
- TBC1D8 (TBC1 domain family member 8)
- AKAP9 (A-kinase anchoring protein 9)
- SYT1 (synaptotagmin 1)
- EFNA5 (ephrin A5)
- CD55 (CD55 molecule (Cromer blood group))
- HMGA2 (high mobility group AT-hook 2)
- VCL (vinculin)
- PSD3 (pleckstrin and Sec7 domain containing 3)
- AGAP1 (ArfGAP with GTPase domain, ankyrin repeat and PH domain 1)
- INTS6 (integrator complex subunit 6)
- FNIP1 (folliculin interacting protein 1)
- ERRFI1 (ERBB receptor feedback inhibitor 1)
- COL5A1 (collagen type V alpha 1 chain)
- LDHA (lactate dehydrogenase A)
- SIPA1L3 (signal induced proliferation associated 1 like 3)
- TBC1D22A (TBC1 domain family member 22A)
- EGR1 (early growth response 1)
- MYCBP2 (MYC binding protein 2)
- PDE10A (phosphodiesterase 10A)
- RABGEF1 (RAB guanine nucleotide exchange factor 1)
- RPS19 (ribosomal protein S19)
- DIAPH2 (diaphanous related formin 2)
- PRRC2C (proline rich coiled-coil 2C)
- RPS8 (ribosomal protein S8)
- FLNB (filamin B)
- RPS12 (ribosomal protein S12)
- AHNAK (AHNAK nucleoprotein)
- TTC3 (tetratricopeptide repeat domain 3)
- IGF2 (insulin like growth factor 2)
- IGFBP3 (insulin like growth factor binding protein 3)
- HNRNPC (heterogeneous nuclear ribonucleoprotein C)
- HNRNPU (heterogeneous nuclear ribonucleoprotein U)
- LAMB3 (laminin subunit beta 3)
- TRIO (trio Rho guanine nucleotide exchange factor)
- CARD16 (caspase recruitment domain family member 16)
- RABGAP1L (RAB GTPase activating protein 1 like)
- WSB1 (WD repeat and SOCS box containing 1)
- GOLGA4 (golgin A4)
- EXT1 (exostosin glycosyltransferase 1)
- NFAT5 (nuclear factor of activated T cells 5)
- RPL34 (ribosomal protein L34)
- DCBLD2 (discoidin, CUB and LCCL domain containing 2)
- HSPD1 (heat shock protein family D (Hsp60) member 1)
- PARD3 (par-3 family cell polarity regulator)
- PRKCA (protein kinase C alpha)
- RPS25 (ribosomal protein S25)
- HSPA5 (heat shock protein family A (Hsp70) member 5)
- PKM (pyruvate kinase M1/2)
- LRBA (LPS responsive beige-like anchor protein)
- SMYD3 (SET and MYND domain containing 3)
- CXCL8 (C-X-C motif chemokine ligand 8)
- PGK1 (phosphoglycerate kinase 1)
- CDH13 (cadherin 13)
- FHIP1A (FHF complex subunit HOOK interacting protein 1A)
- RBPJ (recombination signal binding protein for immunoglobulin kappa J region)
- SLC38A2 (solute carrier family 38 member 2)
- DNAJB1 (DnaJ heat shock protein family (Hsp40) member B1)
- LUC7L3 (LUC7 like 3 pre-mRNA splicing factor)
- ZNF292 (zinc finger protein 292)
- TMSB10 (thymosin beta 10)
- GBE1 (1,4-alpha-glucan branching enzyme 1)
- RPLP1 (ribosomal protein lateral stalk subunit P1)
- DOCK4 (dedicator of cytokinesis 4)
- RPS6 (ribosomal protein S6)
- PLOD2 (procollagen-lysine,2-oxoglutarate 5-dioxygenase 2)
- KTN1 (kinectin 1)
- ANKRD11 (ankyrin repeat domain 11)
- PTMA (prothymosin alpha)
- EVI5 (ecotropic viral integration site 5)
- TPT1 (tumor protein, translationally-controlled 1)
- CDK6 (cyclin dependent kinase 6)
- RPL15 (ribosomal protein L15)
- RASAL2 (RAS protein activator like 2)
- RPS3 (ribosomal protein S3)
- EIF1 (eukaryotic translation initiation factor 1)
- ATM (ATM serine/threonine kinase)
- HSP90B1 (heat shock protein 90 beta family member 1)
- NRG1 (neuregulin 1)
- SOD2 (superoxide dismutase 2)
- RUNX1 (RUNX family transcription factor 1)
- FMN1 (formin 1)
- MCL1 (MCL1 apoptosis regulator, BCL2 family member)
- PLEC (plectin)
- COL6A3 (collagen type VI alpha 3 chain)
- PPP3CA (protein phosphatase 3 catalytic subunit alpha)
- IFIT2 (interferon induced protein with tetratricopeptide repeats 2)
- JMJD1C (jumonji domain containing 1C)
- DNAJC5 (DnaJ heat shock protein family (Hsp40) member C5)
- ELL2 (elongation factor for RNA polymerase II 2)
- NCOR2 (nuclear receptor corepressor 2)

Gene set: Lidocaine (hydrochloride)_NCI-H596
Lidocaine (hydrochloride) perturbation in NCI-H596 cell line (Tahoe Therapeutics)
